Silenced gene: KCTD6
Species: Homo sapiens
Database: CM4AI KOLF21J CRISPRi Gene Perturbation Atlas, Harmonizome

Up-regulated genes (221):
KRTAP13-4, PATE4, ADGRG6, MYF6, LRIT3, BOLA2, CARD6, MEPE, THSD4, ZFP28, ZNF804B, CLEC12A, RAMACL, GLT6D1, IL40, SPATA6L, CERKL, S100A3, FOXN2, GARIN1A, CPT2, ADGB, ERG, PRND, BTNL3,
RCAN2, CFAP276, SYTL4, HRH1, MRPS31, ST6GALNAC2, DDX18, CYTH1, TECTB, HTD2, CRYBA1, ITGAX, SLC35B1, ZNF641, CCL27, TFAP2A, KCNJ9, LRRC73, SSH2, CDRT15L2, ELAVL4, OPN1SW, KLRK1, HMX3, SLX1B,
ADAMTSL5, ANP32B, FAM167A, ARHGDIB, OR2T8, RAB6D, CCN3, OR2A2, SLC35D2, NOTCH2NLB, TEX36, TEX10, PXDN, ENTHD1, TGM3, KCNA6, TCN1, GPR85, MUC3A, C9orf152, KLK7, POLH, TSPAN19, TEX13D, ALDOB,
ACOT1, MEP1B, ALPK2, BSPH1, KLK6, SLC34A1, LYVE1, FGF7, HDGF, TNR, ZAN, ENPP1, TBPL2, GGT6, DRD5, REELD1, EPPK1, SLC25A26, ASCL1, MZB1, SMIM35, CSAG3, MACROH2A1, RPE65, RETREG2,
IL23R, DES, NMUR2, C1QTNF1, SECTM1, NRROS, IFNE, IL37, CPOX, XPO1, SCN2B, P2RY2, MOBP, HNF4A, MT2A, SSX3, GPAA1, SPINK6, SERPINA6, SP9, SLC19A1, ARMH2, SSTR1, OR1D2, PCDHGB5,
RAB3D, TLR4, SMPD1, COG6, TEX13B, DDN, ARHGAP36, CDK6, CD34, PPIL1, FCMR, FOLR1, OR52K2, C11orf87, TRIM3, UNG, SPATA31F1, LTF, ARL14EPL, PPBP, OTUD6A, KIF21A, TCIM, LETM2, PHGR1,
TAS2R1, CELSR3, CNTN1, POLE2, FETUB, DDX53, SMC4, OSR2, SPEF1, ELAVL2, ARID3B, TAS2R41, RGS9BP, LY6K, FAM228B, OR52E4, DNAJC25, TAFA3, YIPF4, SMIM34, LPA, S100G, TXNDC8, CD79A, SP7,
FAM89A, BCO1, PRICKLE4, FAM114A1, NPY2R, HABP2, FOXD4, SLC22A9, COL15A1, FGL2, SLCO1C1, FOLR3, FADS1, MRPL48, ITGBL1, MRC1, NMBR, FBXO27, IFT56, CAPN15, ZACN, WDFY4, PTP4A1, LRRC8D, ANKRD2,
ACTL8, PCDHGA3, GRIN2A, TPBGL, LY6L, KNTC1, ZCCHC9, GCNT3, CATSPERB, CLTC, CLEC6A, CHEK1, WDR64, RHOJ, USP31, PLPPR2, CFAP107, CCDC30, ARL9, CLEC5A, RSPO3
